# GARIN5A

Organism: Homo sapiens
Source: CM4AI KOLF21J CRISPRi Gene Perturbation Atlas, Harmonizome

Up-regulated genes (216):
GPRC5A, METTL1, IQCB1, NCF1, C7orf57, AANAT, SOFU1, LHX5, KRT86, LRRN4CL, CTSF, TM9SF4, SBSN, ASTL, LAYN, RS1, ZNF565, HCRT, HPGDS, CCDC69, NOTUM, PPP1R3G, SIGLEC9, C17orf75, TAF4,
EIF5B, LCN15, CXCR6, ZNF654, GBP3, EPGN, TSPAN1, RGPD4, MATCAP2, INSM1, SOX17, KCNJ1, GALNT9, NANOS3, TM4SF1, GAL3ST2, RBPJL, ZNF560, FOXD1, RNF151, SERPINB12, GALNT5, PLEKHM1, FIBIN, GOLGA6A,
FUBP3, MIIP, OR6B1, ARL17B, CPN2, WDR59, ERVW-1, OR4D9, TRPC7, DKK4, TXNDC8, MYOZ1, FRK, SLC4A1, IFI35, GZMM, DNMT3L, CORO6, FAM76B, RBP3, PRELP, PROX2, COX7A1, DNASE1L2, SLC66A1,
B9D2, LORICRIN, SLC17A3, SLC46A3, TEX48, LEUTX, MAP1LC3C, EXD1, APTX, RWDD2A, C2CD4A, CLRN2, BLK, SIPA1L1, SPATA4, PCDHB10, NDFIP1, NR5A1, PARVG, NME5, MYDGF, ST18, PXDC1, HHLA2, LHX8,
SIAH3, TMEM86A, TDRD6, ACAA1, OSGIN1, PRAP1, SPACA1, EFCAB3, XKRX, GNGT2, ROBO1, SMIM24, LTB, IGDCC3, AMER3, PPP3CA, SGCG, CD1D, TRADD, EXOC3L4, RSPO1, PRPS2, PRKCE, CA6, MYADML2,
SRPK1, ARMC1, SLC35D3, SKOR2, TNFSF10, FDXACB1, TRANK1, PLGLB1, C2CD4D, HCRTR1, TSGA13, SHISA8, PTPN22, PADI6, GFM2, SULT1C3, DDX53, PRG2, MRFAP1L2, NHLRC4, MS4A15, DQX1, ANKRD53, ITPKA, TRPM8,
ABCA9, MUC5B, SVBP, MAGEB1, CTF1, TSGA10IP, DAO, C20orf202, FAM228A, FRA10AC1, VEGFD, PLPPR5, TAS2R5, PCDHGA9, CRYGB, OR56A3, ANKRD7, IMPG2, TF, RAD21L1, H1-6, NME7, MBD3L3, TFF2, RERG,
TMEM151A, ZBTB7B, FAM161B, SP5, GLRA3, PCDHGA11, FAM163A, PRRX1, HTR1B, HLA-DOB, ZNF25, INSL6, OOSP1, SH2D5, OTOP3, CNTF, IL15RA, PNPLA2, HECTD4, MARCHF3, CALHM5, TSPO2, HNF1B, TMEM31, ZNF385D,
GREP1, ATAD3B, CD37, FBXO40, MAP3K7CL, CLIC5, GMCL2, RORC, SMIM41, ARR3, MSRB1, TMEM74B, APOBEC3H, GPAT3, PLAAT4, GTF2IRD2B
